BROAD-000068-004
Homo sapiens, Enrichr library LINCS L1000 Chem Pert Consensus Sigs

Set type: genes differentially expressed after treatment with a drug or compound
Resource: https://maayanlab.cloud/sigcom-lincs/#/Download

Up-regulated or higher (243):
ABHD2, ACSF2, ACSM5, ACTA2, ADAM12, AGR2, AK4, AKAP12, ALDH18A1, ALDH1A3, ALDH6A1, ALDOA, ANXA6, ARL6IP1, ARPC1B, ATP10A, ATP5IF1, ATP6V0E2, ATP8B1, AVIL, BACE2, BAG1, BIRC5, BST2, C1GALT1,
CA12, CA2, CASP2, CCDC6, CCDC85B, CCN2, CCND1, CD59, CDC20, CDCA4, CDH2, CHD7, CHL1, CHMP1B, CLU, CNN2, COL11A1, COL8A1, COMP, CRIP1, CRIP2, CRYAB, CTNNAL1, CTSG, CTSV,
CXCL12, CXCL14, CXCL8, CYBA, CYP1A1, CYP1B1, CYTL1, DACT1, DCXR, DDHD2, DEFA4, DEFB1, DKK1, DLD, DSP, EFEMP1, EFNB2, EIF2S3, ELANE, ENC1, EPHB2, ERAP2, EREG, EVL, F2R,
FKBP10, FLNA, FLNB, FNBP1L, FOXC1, FOXD1, GALNT1, GALNT10, GATM, GLIPR1, GMDS, GOLM1, GPM6A, GPR137B, GPX3, GRAMD2B, GSTP1, HACD2, HAS2, HBD, HLTF, HMGCS2, HPRT1, HSD11B2, HTATIP2,
ID3, ID4, IER3, IFI44L, IFI6, IFITM1, IFITM2, IFITM3, IL17RB, IQGAP2, IRX5, ISG15, ITGBL1, JADE1, KCNAB2, KLF2, KRT20, LAGE3, LANCL1, LEPR, LOX, LOXL2, LPL, LRBA, LRRC17,
LRRN3, LTBP1, LY75, LYPLA1, MARCKSL1, MCUR1, METRN, MFAP3L, MGST3, MICB, MRC2, MRPS16, MRPS33, MT1E, MT1H, MT1X, MTHFD1, NDUFA3, NETO2, NFATC3, NME4, NPIPB3, NPR3, NR1D2, NR2F2,
NUDT4, NUP210, NUPR1, NUTF2, OASL, PAFAH1B3, PCDH9, PCYOX1, PDGFRA, PDK4, PEBP1, PFKL, PHLDA1, PIGP, PIK3R1, PLK1, PLOD2, PLP1, PMP2, PPA1, PPP1CA, PRB1, PRDX2, PRDX4, PRKAR2B,
PROM1, PRR7, PTX3, PXMP2, QDPR, RAB14, RBP4, RCAN1, REST, RGS1, RGS4, RHOBTB3, RNASET2, RPA3, RPL36, RRAGD, RTN3, S100A2, S100B, SCRG1, SCYL3, SEC11A, SELL, SERPINE2, SGCB,
SH3YL1, SIX1, SKP1, SLC26A2, SLC27A2, SLC39A6, SLC4A4, SMAD6, SORBS3, SOX4, SPCS3, SPIN1, SRGN, SSR3, STC2, STMN2, STT3A, SUCLG2, SURF1, TAGLN, TCN1, TECR, TENT5A, TFF1, TFF3,
TGFBR2, THBS1, THY1, TIMM22, TIMP4, TLR4, TMEM14A, TMEM168, TNC, TSPAN31, TXNL4A, UBE2G2, UGCG, VPS28, YIPF5, YTHDF1, ZMAT3, ZNF91

Down-regulated or lower (248):
A2M, ABCF1, ACKR4, ADGRG2, AKR1B10, ALDH1A2, ALOX5, ANXA4, ARG2, ARID1A, ARMCX1, ARNT2, ATF3, ATP11B, ATP6V1E1, ATXN10, BCHE, BCL6, BEX1, BEX4, BRD4, BTG2, C4BPA, CAMSAP2, CARD10,
CASP10, CCDC86, CCL20, CCR2, CD200, CD40, CD55, CD8A, CD9, CD93, CDC34, CES1, CHAC1, CHRDL1, CMAS, COL15A1, COL4A5, COL4A6, COL6A2, COL9A2, COPS7A, CPA3, CPE, CRELD2, CTNND1,
CTSE, CX3CL1, CX3CR1, CXCL10, CXCL13, CXCL9, CYP4B1, DCHS1, DDX47, DEFA5, DEGS1, DENND1B, DEPP1, DESI2, DLK1, DPP4, DUSP5, EFNA1, ELAC2, ELMO2, ETNK1, EXT1, FBXO28, FCER1G, FEM1B,
FGG, FILIP1L, FOXA1, FOXF2, FXYD3, GABRE, GCH1, GEM, GGA1, GPNMB, GPR87, GRB7, GRK5, GSDME, GUCY1A1, HABP2, HIRA, HK2, HMGCS1, HPCAL1, HPGD, HSPA4L, HSPA6, HSPB3, HSPB8,
IFI16, IL4R, IPO13, ISG20, ISL1, ITGA3, ITSN2, JCHAIN, JUN, KCNK3, KCNMB1, KCNS3, KIAA0930, KLK5, KRT13, KRT15, KRT18, KRT19, KRT6A, LAMB3, LGALS2, LPAR6, LRRC8B, LYPD3, MAGEA12,
MAGEA3, MAGEA6, MAP3K7CL, MARK1, MB, MEIS2, MEST, MFAP4, MKNK1, MMP10, MMP2, MMP7, MOXD1, MPZL2, MREG, MSMB, MTUS1, MYO1D, MZB1, NCF2, NELL2, NKX3-1, NSDHL, NUDT11, NVL,
OLFM4, OLFML2A, P3H2, PACSIN2, PAEP, PCDH17, PEA15, PELI1, PELO, PIK3CA, PKP1, PLA2G1B, PLA2G4A, PLCB1, PLCL1, PLCXD1, PLEKHM1, PLXNB2, PLXNC1, PMM2, POLR3E, POU2AF1, PPOX, PPP1R15A, PPP2R3A,
PRR15L, PRUNE2, PTPRF, PXN, RAB38, RAD23B, RAD51AP1, RAPGEF5, RASL12, RBCK1, RBFOX2, REG1B, RETREG1, RGS5, RIMS3, RIN2, RNF19B, ROBO1, RTN1, SCGB1A1, SERPINA1, SERPINF1, SFTPA2, SFTPB, SFTPD,
SH2B3, SHB, SHTN1, SLC27A3, SLC6A8, SLC7A7, SLCO3A1, SNX7, SOCS1, SOCS2, SOX11, SPON2, SPRED2, SPRR3, SQLE, SRD5A1, ST18, STAP1, STON1, STX4, TACC2, TBX3, TCEAL2, TENT4A, TESK1,
TFAP2C, TIMM17B, TLN1, TMEM158, TMEM176B, TNFRSF17, TNFRSF21, TNFSF4, TP63, TRIB3, TTN, TXNL4B, TYMP, VEGFA, WBP2, WDR13, WDR26, WDR45, XCL1, YBX3, ZC3H12A, ZFP36, ZNF532
